SKIDA1
Homo sapiens, Harmonizome dataset CM4AI KOLF21J CRISPRi Gene Perturbation Atlas

SKI/DACH domain containing 1.  (NCBI Entrez Gene Database, 387640)

Set type: gene perturbation
Association: gene-gene perturbation associations by differential expression of gene A following perturbation of gene B
Measurement: gene expression by RNA-seq

Increased expression (229):
GPR75, SERPINE3, MRPL53, ADTRP, PROB1, TMEM100, FFAR4, AIFM3, OR2J3, MBD3L3, PAX7, CACNA1I, SLC35G6, PNMA6A, COL20A1, RASL10A, AKAP14, SCN2A, OR8A1, BSND, CD19, IL22RA1, PLIN4, CYP2E1, MUC1,
CEP295NL, GABRA4, ADAMTSL4, GNAT3, COX16, TTLL8, CRIP1, DLL4, LONRF3, FOXJ1, NAA11, MPL, MYO1G, RAPSN, TRPV6, SSTR4, MFAP4, MFAP5, C19orf67, PGAP2, GPR21, TAL2, SLC23A3, ADGB, GCKR,
POSTN, TSHZ1, LOC124906892, VXN, RNF227, FLACC1, CCDC198, ELFN2, RIPK4, KRT86, RSPH4A, BATF3, TREX2, DOK7, CHCT1, CFAP107, LOC107986837, CIMIP2B, SPEGNB, SPMIP3, NPIPA6, RAMACL, H3C6, FYB2, MYMK,
UBE2L5, SEPTIN12, CLEC6A, C4orf50, PTP4A1, CATSPERD, PSAPL1, OLAH, OR8D4, IL31RA, AGT, POLR2J2, TRIM63, CLDN5, COX7A1, C10orf67, TMEM235, SYT15, ACE2, DAD1, TAS1R1, SAMD15, C7orf57, PIWIL1, PRR18,
PRRT4, RERG, CYP3A4, LOC390937, CPLX3, TBPL2, HUS1B, MAB21L1, TRIM50, ODF1, DRD2, ALOXE3, LYL1, ISLR, SST, TPSB2, ADAM7, ERICH6B, HTR2A, BRDT, CERKL, GPR12, RSPH10B2, THTPA, FTH1,
AQP6, RNASE10, HBE1, C8G, ITGB7, DCT, TSPAN16, FAIM2, NAT2, WNT10B, MEPE, ENO3, TTC29, PDK4, CD27, LHX2, OR4D1, SLC36A3, ARL13A, SMIM17, SCUBE2, NTN5, SYNGR4, VAV1, DLX1,
GPR68, LRRC24, GABRD, PRSS50, ZNF671, GPR179, DNAH8, ANXA1, FRMPD2, FZD1, TMIGD3, ACAN, TMIGD2, DBX2, PRCD, PLGLB1, FUT3, FOXG1, ASCL3, SCGB1A1, OVCH1, SPACA3, EVPL, TMEM132C, PANO1,
DGKQ, HIGD1C, C10orf90, ANXA2R, ZNF534, ICAM4, HSPB2, MAPK8IP2, ADAM19, C22orf23, ADAMTS9, PNMA3, OR3A2, PRDM11, SIN3B, COXFA4, FXYD2, RNF10, G0S2, RPL6, PAFAH1B3, NADK, ZNF385B, BRD7, ZNF548,
OSGEPL1, TMED1, SMYD5, BCL6B, DSCAM, SLC50A1, CXCL6, PTGER4, ANKRD63, SMTN, ILF2, KARS1, NAXE, KIF21B, RGS10, NUP98, MAPT, MN1, PLEKHM1, RARS1, PGF, MAPK8IP3, BUD31, E4F1, CRBN,
AMZ1, MYCBP2, MYL6, CLN6

Decreased expression (102):
BMP2, KCNK13, PON3, ZNF319, AKAP8L, CYP2J2, NPAS2, AOC3, FAM167B, IFT70B, FLT3LG, SLC25A48, CDCP2, SLC25A45, PTGS1, CPLX1, TUFT1, TNFAIP6, HSPBAP1, OLFM3, CNTN2, MAFA, NRG2, RRP1B, ME3,
ZHX2, TEKT5, SPEF1, FMO2, NRP1, NR6A1, ZNF221, HFE, ASTN2, ACSS1, TRHR, ABCC11, MYT1, NPHS1, INAFM1, BAIAP2L2, REP15, ZNF138, REC114, TOGARAM1, IL17RC, DHX40, VPS37D, NAA20, CSMD3,
CCT6B, WDR72, UBE2E1, FAM204A, MYRIP, NUS1, LTBP3, UROD, ARF3, RAB7A, CAMK2D, BEGAIN, TSPOAP1, IRX3, HCK, RGS19, BAG2, REPS2, CFAP161, DHDDS, ARHGEF6, ASNS, TMEM126A, AP3B2, TACC1,
UTP25, CCDC88B, PTCHD1, RIOK3, ASS1, YPEL1, NUDT11, THBS1, PLPPR4, NATD1, YAP1, EHD1, CRADD, ACVR2B, HSPA5, HEATR5A, YOD1, WDR31, GABRA5, DGKH, TYW1B, BEX5, TRANK1, TMEM178A, CCSER1,
GNS, TRAF3IP2
